Set: GSE145990 1 V 4 IBRUTINIB HUMAN
Species: Homo sapiens
Database: Enrichr library RummaGEO DrugPerturbations 2025
Study: GSE145990
Set type: genes differentially expressed after treatment with a drug or compound
Resource: https://rummageo.com/

Up-regulated or higher (29):
ACKR3, ANO6, ARHGAP17, ATP7B, CCDC85C, CNN1, CPA4, CREB3L1, CRISPLD2, DAB2, ENPP4, EPHA5, FKBP6, GAL3ST3, HAS2, HSPB3, IFNE, LMCD1, MAGEB6, MBNL2, MMP19, OR4P4, PDLIM1, STARD5, TBC1D23,
TLE4, TOMM34, TRIM67, VPREB3

Down-regulated or lower (41):
- EMP1 (epithelial membrane protein 1)
- NTM (neurotrimin)
- VIPR1 (vasoactive intestinal peptide receptor 1)
- ZNF792 (zinc finger protein 792)
- RNASE2 (ribonuclease A family member 2)
- TSC22D1 (TSC22 domain family member 1)
- VEGFA (vascular endothelial growth factor A)
- NIBAN2 (niban apoptosis regulator 2)
- AQP8 (aquaporin 8)
- NEMP2 (nuclear envelope integral membrane protein 2)
- MYH16 (myosin heavy chain 16)
- KDM5D (lysine demethylase 5D)
- NPAS2 (neuronal PAS domain protein 2)
- SIGLEC9 (sialic acid binding Ig like lectin 9)
- TBX3 (T-box transcription factor 3)
- HPCAL1 (hippocalcin like 1)
- DNPEP (aspartyl aminopeptidase)
- VDR (vitamin D receptor)
- SPANXB1 (SPANX family member B1)
- ASPH (aspartate beta-hydroxylase)
- VMP1 (vacuole membrane protein 1)
- SH2B3 (SH2B adaptor protein 3)
- HMGA1 (high mobility group AT-hook 1)
- MRGPRX3 (MAS related GPR family member X3)
- SLC35G5 (solute carrier family 35 member G5)
- ETV4 (ETS variant transcription factor 4)
- UNC5A (unc-5 netrin receptor A)
- LRP8 (LDL receptor related protein 8)
- FXYD5 (FXYD domain containing ion transport regulator 5)
- SULT4A1 (sulfotransferase family 4A member 1)
- PHC2 (polyhomeotic homolog 2)
- TUBAL3 (tubulin alpha like 3)
- TMEM158 (transmembrane protein 158)
- SPRED2 (sprouty related EVH1 domain containing 2)
- TGM2 (transglutaminase 2)
- GRM1 (glutamate metabotropic receptor 1)
- AFAP1L1 (actin filament associated protein 1 like 1)
- PHLDA1 (pleckstrin homology like domain family A member 1)
- ITPRID2 (ITPR interacting domain containing 2)
- SLC20A1 (solute carrier family 20 member 1)
- CDC14A (cell division cycle 14A)
